# STAT4

Organism: Homo sapiens
Source: Harmonizome dataset CM4AI KOLF21J CRISPRi Gene Perturbation Atlas
Set type: gene perturbation
Association: gene-gene perturbation associations by differential expression of gene A following perturbation of gene B
Measurement: gene expression by RNA-seq

signal transducer and activator of transcription 4. The protein encoded by this gene is a member of the STAT family of transcription factors. In response to cytokines and growth factors, STAT family members are phosphorylated by the receptor associated kinases, and then form homo- or heterodimers that translocate to the cell nucleus where they act as transcription activators. This protein is essential for mediating responses to IL12 in lymphocytes, and regulating the differentiation of T helper cells. Mutations in this gene may be associated with systemic lupus erythematosus and rheumatoid arthritis. Alternate splicing results in multiple transcript variants that encode the same protein. [provided by RefSeq, Aug 2011] (NCBI Entrez Gene Database, 6775)

Increased expression (240):
PCDHA3, SIGLECL1, EGFL8, SPINK6, TMEM176B, AKR1C4, THAP5, MUC1, ZNF662, EPPIN, SOX17, MS4A4E, ZNF503, CHADL, RAB44, RNF151, WEE2, GPR6, NTRK1, PIGZ, HLX, RNF17, CD6, ZACN, PCDHGB3,
TBX15, IQCJ, NPIPA8, MMP20, TRPC5OS, BMP3, SLC39A12, REM2, NMUR2, SPON2, SLC22A7, TDO2, SPDYE11, MEIKIN, SLC28A3, DUSP10, PROB1, PAX4, CEP295NL, NEU4, SSTR3, PTGFR, RPL3L, ZNF618, UBA7,
LEP, NXPE1, CSNK2A2IP, CALHM5, ERVW-1, CPS1, ARX, ALDOB, PCDHGA9, GBP2, MCHR1, ROPN1B, GPR35, TEKTIP1, CFAP141, H1-8, CIMIP4, LY6S-AS1, LINC02268, KIF1C-AS1, PRRT1B, RAMACL, SMIM45, SPAAR, GLYATL1B,
MUCL3, DNAAF1, KRT80, CATSPERT, EXOC3L4, NPFF, PIWIL1, KLRF1, SLC9A4, MIA, C1orf162, SCRT1, LRIT3, OR2J1, TIMD4, TAS1R2, GDF6, APOBEC3H, C1QTNF9B, IQCF1, ADRB1, UGT2B4, PRDM7, MROH5, TUBA4B,
HNF1A, IL16, DAO, POTEJ, FLRT3, MORC1, VAX1, SLC38A3, LRRC43, TMEM132D, ZNF132, IP6K3, KRTAP21-2, ONECUT3, LY6G6D, PSORS1C1, SUN3, DBX2, CALML5, TCF21, AKR1B15, GPR50, FCN3, PDCD1LG2, HAMP,
OR56A3, SFRP4, ANKS4B, AKNAD1, ARG1, COL17A1, FAM209A, IL1B, LMOD2, FBXO40, NOX1, EGR3, CST4, OTC, BTNL8, CFAP47, HHATL, CYSLTR2, MDGA1, FBXL22, IL40, NLRP5, LY6G6C, ICAM5, LPA,
POPDC2, ZNF648, CHRDL2, LAG3, NKPD1, NRGN, DNAH8, MNX1, ERAP2, HP, UPK1B, KRTAP4-9, PRSS22, SOST, CYGB, AMPD1, RIIAD1, IL37, SLCO1C1, IFNE, TICAM1, TRPM8, SAMD4A, CASK, WFDC10A,
A1CF, CNR2, SFTA2, ZC3H3, ANXA8, MATN2, AATF, ZNF714, OTX1, ADRA2B, HFE, IL4I1, CEP83, PRDM6, MED25, SETBP1, SPINT1, KCTD20, SRXN1, AASS, MRRF, SPNS1, MRPS6, CRACDL, FANK1,
FN3K, CMKLR2, NUP214, SDE2, ZNF717, EMCN, VAMP7, NCAPD2, SLC4A3, SLC10A3, MTFR1, FIGN, COQ7, SLC9A6, FBLIM1, CFD, TBC1D8, TBC1D32, RECK, MARK3, EXOC6B, RNF11, SNRNP70, MSMO1, TUBB4B,
ZNF737, TACO1, TMEM134, TNNT1, ASAP3, TUBB3, C1orf54, GBGT1, ZDHHC23, GABPB1, RWDD2B, FNBP1, PINK1, ZNF775, SH3BP5

Decreased expression (118):
- WBP1 (WW domain binding protein 1)
- AUP1 (AUP1 lipid droplet regulating VLDL assembly factor)
- RAPSN (receptor associated protein of the synapse)
- PTGES (prostaglandin E synthase)
- ZNF469 (zinc finger protein 469)
- ANXA9 (annexin A9)
- FOXP2 (forkhead box P2)
- FDPS (farnesyl diphosphate synthase)
- CERS3 (ceramide synthase 3)
- FLVCR2 (FLVCR choline and putative heme transporter 2)
- PCDHA12 (protocadherin alpha 12)
- MTCP1 (mature T cell proliferation 1)
- ZNF354A (zinc finger protein 354A)
- H2BC8 (H2B clustered histone 8)
- H4C13 (H4 clustered histone 13)
- SLC25A29 (solute carrier family 25 member 29)
- SPCS2 (signal peptidase complex subunit 2)
- PLAC1 (placenta associated 1)
- LTB4R (leukotriene B4 receptor)
- LONP1 (lon peptidase 1, mitochondrial)
- ABT1 (activator of basal transcription 1)
- LXN (latexin)
- SCTR (secretin receptor)
- OR6A2 (olfactory receptor family 6 subfamily A member 2)
- LRRC66 (leucine rich repeat containing 66)
- BMP8B (bone morphogenetic protein 8b)
- SGCE (sarcoglycan epsilon)
- DNAAF19 (dynein axonemal assembly factor 19)
- NWD1 (NACHT and WD repeat domain containing 1)
- MARCHF10 (membrane associated ring-CH-type finger 10)
- SFTPB (surfactant protein B)
- CABCOCO1 (ciliary associated calcium binding coiled-coil 1)
- PIRT (phosphoinositide interacting regulator of transient receptor potential channels)
- FAM107A (family with sequence similarity 107 member A)
- RGS22 (regulator of G protein signaling 22)
- SH3TC2 (SH3 domain and tetratricopeptide repeats 2)
- PDE1B (phosphodiesterase 1B)
- OR2A7 (olfactory receptor family 2 subfamily A member 7)
- CYP2E1 (cytochrome P450 family 2 subfamily E member 1)
- FOXA2 (forkhead box A2)
- CCNB3 (cyclin B3)
- UCP3 (uncoupling protein 3)
- ENPP6 (ectonucleotide pyrophosphatase/phosphodiesterase 6)
- SHOC1 (shortage in chiasmata 1)
- SOX30 (SRY-box transcription factor 30)
- SLC14A2 (solute carrier family 14 member 2)
- SCT (secretin)
- APBB3 (amyloid beta precursor protein binding family B member 3)
- ZNF471 (zinc finger protein 471)
- PLA2G4B (phospholipase A2 group IVB)
- RGS11 (regulator of G protein signaling 11)
- ATP10B (ATPase phospholipid transporting 10B (putative))
- FRAT1 (FRAT regulator of Wnt signaling pathway 1)
- OPRK1 (opioid receptor kappa 1)
- SDS (serine dehydratase)
- FCER1G (Fc epsilon receptor Ig)
- MST1 (macrophage stimulating 1)
- NINJ1 (ninjurin 1)
- RPL31 (ribosomal protein L31)
- IFNAR2 (interferon alpha and beta receptor subunit 2)
- BCKDK (branched chain keto acid dehydrogenase kinase)
- CCNB1IP1 (cyclin B1 interacting protein 1)
- ACKR4 (atypical chemokine receptor 4)
- PSMA2 (proteasome 20S subunit alpha 2)
- CSNK2A2 (casein kinase 2 alpha 2)
- FZR1 (fizzy and cell division cycle 20 related 1)
- HYAL3 (hyaluronidase 3)
- SPDYE16 (speedy/RINGO cell cycle regulator family member E16)
- SSBP3 (single stranded DNA binding protein 3)
- RAD51D (RAD51 paralog D)
- ROR2 (ROR family WNT receptor 2)
- ZNF414 (zinc finger protein 414)
- MRPS5 (mitochondrial ribosomal protein S5)
- MAP7D1 (MAP7 domain containing 1)
- SF3B3 (splicing factor 3b subunit 3)
- FGFR3 (fibroblast growth factor receptor 3)
- CAMKMT (calmodulin-lysine N-methyltransferase)
- NSUN4 (NOP2/Sun RNA methyltransferase 4)
- NUDT1 (nudix hydrolase 1)
- SERTAD2 (SERTA domain containing 2)
- RPP30 (ribonuclease P/MRP subunit p30)
- DUSP7 (dual specificity phosphatase 7)
- ZNF749 (zinc finger protein 749)
- AFAP1 (actin filament associated protein 1)
- SAMD1 (sterile alpha motif domain containing 1)
- ATP5IF1 (ATP synthase inhibitory factor subunit 1)
- INTS8 (integrator complex subunit 8)
- RNF44 (ring finger protein 44)
- ZNF773 (zinc finger protein 773)
- CCDC110 (coiled-coil domain containing 110)
- RAPH1 (Ras association (RalGDS/AF-6) and pleckstrin homology domains 1)
- EOLA2 (endothelium and lymphocyte associated ASCH domain 2)
- ARG2 (arginase 2)
- COG4 (component of oligomeric golgi complex 4)
- LIMS2 (LIM zinc finger domain containing 2)
- EEF1G (eukaryotic translation elongation factor 1 gamma)
- CENPL (centromere protein L)
- ERV3-1 (endogenous retrovirus group 3 member 1, envelope)
- RPL36AL (ribosomal protein L36a like)
- DCAF13 (DDB1 and CUL4 associated factor 13)
- VPS52 (VPS52 subunit of GARP complex)
- RARRES2 (retinoic acid receptor responder 2)
- PRDX4 (peroxiredoxin 4)
- SLC31A1 (solute carrier family 31 member 1)
- GSG1L (GSG1 like)
- SPATA20 (spermatogenesis associated 20)
- ZBTB14 (zinc finger and BTB domain containing 14)
- MRPS15 (mitochondrial ribosomal protein S15)
- SLC39A13 (solute carrier family 39 member 13)
- TPT1 (tumor protein, translationally-controlled 1)
- CAMSAP1 (calmodulin regulated spectrin associated protein 1)
- HEPH (hephaestin)
- ENHO (energy homeostasis associated)
- ITPRIPL1 (ITPRIP like 1)
- KLHL15 (kelch like family member 15)
- GTPBP1 (GTP binding protein 1)
- PTPMT1 (protein tyrosine phosphatase mitochondrial 1)
- VTA1 (vesicle trafficking 1)
